Organism: Homo sapiens
Source: Enrichr library Disease Perturbations from GEO
Set type: genes differentially expressed in disease samples or models against controls
Resource: http://www.ncbi.nlm.nih.gov/geo/

Up-regulated or higher (296):
UGDH, TXN, TRPM4, RPS16, ETV1, SEC11C, HLA-B, NSMCE1, RPLP0, H2AC19, KLF4, LOC100507039, SPOCK1, MARCKSL1, TMSB15A, HPN, MIR21, NNMT, RASD1, SDCBP, HLA-A, FGF13, NACA4P, EPCAM, SEC61G,
RPSA, GPR160, YWHAQ, NME1-NME2, H1-0, EIF3E, EGR1, HLA-DMB, ARRDC3, PPIB, OR51E2, COL6A3, MYL2, TMSB4X, LOC728825, MT-CO3, LAMP2, IQGAP2, PROS1, TMA7, HOXC6, ZFAS1, HLA-C, TXNDC5, GNG5,
NR4A2, NCAPD3, GOLM1, GREM1, CREB3L4, ATF3, APOD, PLA1A, TARP, NBPF15, SLC35A1, RPL22L1, FOS, TOB1, ZFP36, SLC12A2, ST6GAL1, CRISP3, ABCC4, PPT1, HLA-G, CCN1, ACLY, TOMM20, RPS2,
FOSB, NACA, PLA2G7, TIPARP, HNRNPH1, MT-ND4, RPL7A, SELENOP, MIPEP, NME1, COL2A1, TXNDC16, HLA-DRB5, STEAP4, HDAC1, RPL5, PRDX4, TPT1, KRT18, TMEM123, RPS13, GNE, NET1, ALDH1A3, FKBP5,
MB, GALNT7, KLK2, C11orf96, LYZ, CHSY1, DCXR, ELAPOR1, DDOST, ERH, COL3A1, FTL, HBA1, KLF6, FAM3B, H2BC12, MYO6, RLN1, P4HB, GPNMB, EGR2, GHR, ORM2, ADAM9, TSPAN1,
ATP6V1G1, RPL39, TMEM178A, EGR3, ERRFI1, ZMPSTE24, HLA-DRA, LGMN, MGP, RPL18AP3, OR51E1, SSR2, GASK1B, RPS19, IFNGR2, PRAC1, DANCR, PLA2G2A, UAP1, NEAT1, TM9SF2, KLF10, RPS21, PABPC3, GDF15,
IMPDH2, EIF4A1, LYPLA1, RPL12, H2BC8, RPL29, MIR1244-3, CDH1, TCIM, TFF3, CD164, ADI1, RPS6, KLK3, NBPF14, RPL17, HSPD1, JUNB, PTRHD1, PPP1CC, QARS, COLEC12, GUCY1A1, DSP, HLA-DPA1,
LDHA, LOC100510649, RPL28, ANXA3, NDRG1, DHX15, LTF, RPS8, MON1B, SRSF11, SERINC5, RPLP0P6, PM20D2, ACSL5, SOX9, TMC5, GAS5, KCTD3, RPS7, RPN2, ACTG1, POLB, EEF2, ZNF217, RPS6KC1,
PDIA6, CLDN8, NPY, F3, NPM1, SERPINA3, EEF1A1P9, ENC1, SAT1, PKD1P1, FMOD, AMACR, ANXA5, MMP7, TMSB10, JUN, MCCC2, ITM2B, GOLPH3, HLA-DRB1, TM4SF1, RPS25, CRISPLD1, RPL8, RPL13A,
PDLIM5, LINC01088, IFITM2, H2AC6, GGT1, GSTT2, APP, SYNGR2, STK39, ODC1, ITGAV, OSTC, RAN, CYB5A, DHRS2, GGTLC3, CCL2, EFR3A, RARRES1, GCNT1, PPP1R1B, RPS14P3, PHB2, GGCT, CSGALNACT1,
CCNG1, SLC22A3, RPL6, RPL13AP6, C4A, NBPF9, TRIB1, RACK1, TMEM258, TNFSF10, RPL26, SSR4, CCN2, RPL36A, PDIA3, RPS26, PDIA5, RPL24, IER2, SLC25A6, HSD17B6, RPL14, MAFF, HSP90B1, RPL36,
MYBPC1, RPS4X, RPS4Y1, CANT1, RPL11, MIF, TMEFF2, MICU2, H3P6, PCOTH, CD24, RPL27, CTHRC1, HIF1A, CBX4, ANXA1, EMP1, FNIP2, SLC26A4, ENTREP1, TRGC2

Down-regulated or lower (304):
A2M, ACADVL, ACP3, ACTB, ACTC1, ACTG2, ADAMTS1, ADIRF, AGR2, ALAD, ALAS1, ALDH2, ALDH9A1, ALDOA, AMD1, AMOTL1, ANP32B, ANXA2, AOX1, APCDD1, AQP3, ARMCX1, ASRGL1, ATP1B1, ATP5MG,
ATP5MK, ATP6V1E1, AUH, AZGP1, BASP1, BCAP31, BEX3, BMPR1B, BZW1, C12orf57, C7, CALM1, CALM2, CAMK2D, CAPNS1, CAV1, CBLN2, CD177, CD63, CD81, CDC26, CDC42EP5, CDIPT, CDK19, CFC1,
CFD, CFL1, CFL2, CHMP4B, CHN1, CHRDL1, CKB, CLDN3, CLU, CNN1, CNN3, COL1A2, COX4I1, COX6C, COX7A1, COXFA4, COXFA4L3, CRISPLD2, CSRP1, CSTA, CTSH, CWH43, CXCL13, CYAT1, CYB5R3,
CYP1B1, CYP4X1, DBI, DCAF6, DCN, DDX5, DEGS1, DES, DMXL1, DSTN, DYNLT3, ECRG4, EDNRB, EHF, EIF3CL, FAM135A, FAM13B, FAM162A, FAR2P2, FDFT1, FHL1, FLJ45482, FLNB, FOLR1, FRMD6,
FSTL1, FTH1, FXYD6, GAPDH, GJA1, GLO1, GLRX, GMNN, GPD1L, GSTA1, GSTP1, GULP1, GYG1, H3-3B, HEXB, HIGD1A, HMGB1, HMGN2, HSP90AA1, HSP90AB1, HSPA1B, HSPA8, HSPB1, HSPB8, HSPH1,
ID1, ID2, ID3, ID4, IDI1, IGF1, IGFBP6, IGHG2, IGK, ILK, IRS2, JCHAIN, KL, KRT5, LAPTM4A, LDHB, LGALS1, LGALS3BP, LIMCH1, LINC00844, LMOD1, LOC100505584, LOC100507328, LOC389831, LRBA,
LUM, LUZP6, MAGED1, MALAT1, MATN2, MEIS2, MGST3, MME, MORF4L1, MORF4L2, MRFAP1, MSMB, MSMO1, MT-CO1, MT-ND2, MT-ND3, MT1E, MT1F, MT1G, MT1H, MT1HL1, MT1X, MT2A, MTCH1, MXRA7,
MYCBP2, MYH11, MYL6, MYL9, MYLK, NBL1, NCOA4, NDRG2, NDUFA1, NDUFA13, NDUFS5, NEFH, NELL2, NFKBIA, NGRN, NIBAN1, NIPAL3, NPDC1, NPTN, NUCKS1, OAT, OAZ1, OLFM4, PAGE4, PALLD,
PCAT4, PCP4, PDLIM1, PENK, PFDN5, PGAM1, PGC, PGM1, PGM5, PGM5-AS1, PJA2, PLP2, PNRC1, POTEM, PPP1R12A, PPP3CA, PRSS23, PTGDS, PTGES3, PTGR1, PTP4A2, RCAN2, RGS2, RNASE4, RND3,
ROBO1, RPL21, RPL23A, RPL30, RTL8C, RTN4, S100A4, S100A6, SC5D, SCGB1A1, SCRN1, SDC1, SDC4, SEC31B, SELENOK, SELENOM, SELENOW, SERPINB11, SET, SFN, SGK1, SHROOM1, SIDT2, SKP1, SLC14A1,
SLC26A2, SLC2A5, SLC39A2, SMIM10L2B, SMS, SNAI2, SNHG6, SNURF, SOCS2, SORD, SPARC, SPARCL1, SPOCK3, SUMO2, SYNM, SYNPO2, TAGLN, TALDO1, TCEAL2, TCEAL3, TCEAL4, TCEAL9, TDP2, TFF1, TFPI2,
TGFB1I1, TGM4, TIMP1, TMEM141, TMEM167B, TMEM45A, TMEM47, TPM1, TPM2, TRMT112, TSPAN13, TSPAN8, TUBA1A, TUBA1C, TXNIP, UBB, UBC, UBQLN2, UQCRFS1, UQCRQ, VAMP8, VCL, VEGFA, VPS28, WDR82,
WFDC1, YWHAB, ZBTB20, ZNF532

Set: prostate cancer DOID-10283 human GSE3325 sample 990
Study: GSE3325
